Organism: Homo sapiens
Source: Enrichr library LINCS L1000 Chem Pert
Set type: genes differentially expressed after treatment with a drug or compound
Resource: https://clue.io/

Up-regulated or higher (115):
- ASIC2 (acid sensing ion channel subunit 2)
- JMJD6 (jumonji domain containing 6, arginine demethylase and lysine hydroxylase)
- CREB3L1 (cAMP responsive element binding protein 3 like 1)
- GZMA (granzyme A)
- SNAPC3 (small nuclear RNA activating complex polypeptide 3)
- ZNF586 (zinc finger protein 586)
- SLC22A1 (solute carrier family 22 member 1)
- HSPH1 (heat shock protein family H (Hsp110) member 1)
- POLD4 (DNA polymerase delta 4, accessory subunit)
- BCKDK (branched chain keto acid dehydrogenase kinase)
- AKR1B1 (aldo-keto reductase family 1 member B)
- ATG9A (autophagy related 9A)
- UTP14A (UTP14A small subunit processome component)
- ADAMTS7 (ADAM metallopeptidase with thrombospondin type 1 motif 7)
- GULP1 (GULP PTB domain containing engulfment adaptor 1)
- PLP1 (proteolipid protein 1)
- CARMIL1 (capping protein regulator and myosin 1 linker 1)
- TMCO1 (transmembrane and coiled-coil domains 1)
- PTK2B (protein tyrosine kinase 2 beta)
- PHKB (phosphorylase kinase regulatory subunit beta)
- EN1 (engrailed homeobox 1)
- HSD17B11 (hydroxysteroid 17-beta dehydrogenase 11)
- ARL6IP1 (ARL6 interacting reticulophagy regulator 1)
- KAT6B (lysine acetyltransferase 6B)
- ATP2B3 (ATPase plasma membrane Ca2+ transporting 3)
- BATF (basic leucine zipper ATF-like transcription factor)
- SLC30A10 (solute carrier family 30 member 10)
- ARID5B (AT-rich interaction domain 5B)
- SORBS3 (sorbin and SH3 domain containing 3)
- SLC38A7 (solute carrier family 38 member 7)
- HEMK1 (HemK methyltransferase 1, mitochondrial release factors N(5)-glutamine)
- MNAT1 (MNAT1 component of CDK activating kinase)
- SPR (sepiapterin reductase)
- CCR9 (C-C motif chemokine receptor 9)
- HNF4G (hepatocyte nuclear factor 4 gamma)
- DECR1 (2,4-dienoyl-CoA reductase 1)
- CHRNA9 (cholinergic receptor nicotinic alpha 9 subunit)
- SPPL2B (signal peptide peptidase like 2B)
- BAP1 (BRCA1 associated deubiquitinase 1)
- BFSP2 (beaded filament structural protein 2)
- VIPAS39 (VPS33B interacting protein, apical-basolateral polarity regulator, spe-39 homolog)
- ALDH18A1 (aldehyde dehydrogenase 18 family member A1)
- CACNG4 (calcium voltage-gated channel auxiliary subunit gamma 4)
- ABCA5 (ATP binding cassette subfamily A member 5)
- SMNDC1 (survival motor neuron domain containing 1)
- LAP3 (leucine aminopeptidase 3)
- HOMER2 (homer scaffold protein 2)
- PLSCR4 (phospholipid scramblase 4)
- DHRS7 (dehydrogenase/reductase 7)
- CD44 (CD44 molecule (IN blood group))
- CYB561 (cytochrome b561)
- ARHGAP35 (Rho GTPase activating protein 35)
- SRGN (serglycin)
- SQLE (squalene epoxidase)
- C5 (complement C5)
- ARL4D (ARF like GTPase 4D)
- PKP3 (plakophilin 3)
- GPR107 (G protein-coupled receptor 107)
- NPRL2 (NPR2 like, GATOR1 complex subunit)
- KLHL21 (kelch like family member 21)
- CDH3 (cadherin 3)
- CCL25 (C-C motif chemokine ligand 25)
- GABRB3 (gamma-aminobutyric acid type A receptor subunit beta3)
- TFDP1 (transcription factor Dp-1)
- ATP2B2 (ATPase plasma membrane Ca2+ transporting 2)
- BCL10 (BCL10 immune signaling adaptor)
- RPL39L (ribosomal protein L39 like)
- FOXC2 (forkhead box C2)
- PLSCR2 (phospholipid scramblase 2)
- MELK (maternal embryonic leucine zipper kinase)
- CLPX (caseinolytic mitochondrial matrix peptidase chaperone subunit X)
- PLXDC1 (plexin domain containing 1)
- POLR3F (RNA polymerase III subunit F)
- HNRNPAB (heterogeneous nuclear ribonucleoprotein A/B)
- ADH5 (alcohol dehydrogenase 5 (class III), chi polypeptide)
- NOS3 (nitric oxide synthase 3)
- APEH (acylaminoacyl-peptide hydrolase)
- C11orf71 (chromosome 11 open reading frame 71)
- SLC29A1 (solute carrier family 29 member 1 (Augustine blood group))
- FBXL12 (F-box and leucine rich repeat protein 12)
- NT5DC2 (5'-nucleotidase domain containing 2)
- ANGPTL2 (angiopoietin like 2)
- HYMAI (hydatidiform mole associated and imprinted)
- PRCP (prolylcarboxypeptidase)
- APOE (apolipoprotein E)
- GNL2 (G protein nucleolar 2)
- ANO10 (anoctamin 10)
- APOBR (apolipoprotein B receptor)
- SMYD3 (SET and MYND domain containing 3)
- CCDC59 (coiled-coil domain containing 59)
- UBQLN2 (ubiquilin 2)
- LOXL1 (lysyl oxidase like 1)
- IGHM (immunoglobulin heavy constant mu)
- PODXL (podocalyxin like)
- IFNA2 (interferon alpha 2)
- FAIM (Fas apoptotic inhibitory molecule)
- PLXNA1 (plexin A1)
- ATP11A (ATPase phospholipid transporting 11A)
- ACVRL1 (activin A receptor like type 1)
- ABCD3 (ATP binding cassette subfamily D member 3)
- GUCY1B1 (guanylate cyclase 1 soluble subunit beta 1)
- MVB12B (multivesicular body subunit 12B)
- CALU (calumenin)
- DSG2 (desmoglein 2)
- GLP2R (glucagon like peptide 2 receptor)
- CD24 (CD24 molecule)
- NOTCH1 (notch receptor 1)
- CDC27 (cell division cycle 27)
- RFX1 (regulatory factor X1)
- DNAAF2 (dynein axonemal assembly factor 2)
- CRISP3 (cysteine rich secretory protein 3)
- CLDN7 (claudin 7)
- TRIM13 (tripartite motif containing 13)
- DICER1 (dicer 1, ribonuclease III)
- BCLAF1 (BCL2 associated transcription factor 1)

Down-regulated or lower (63):
ZNF79, ZNHIT6, TLE6, ZNHIT2, ZSCAN2, GAR1, ZSWIM1, NRG1, NPM1, FPGS, COX7C, ZNF24, ELK4, LGR4, CDK16, ACTL7A, COL4A3, FGA, PPP6R1, NOL3, NUP188, ZNF83, GM2A, LINC01565, ADA,
ATP8B2, PTPN21, NPRL3, KRAS, ZNF862, ANAPC5, ASMT, ARHGAP19, KRT31, PPIB, ALDOA, OGDH, FBXO11, PRPF18, ARHGAP25, ZSCAN18, ZNF821, IL16, TGFB1, DECR2, FAM53B, HUNK, ADCK2, PDPK1, RASGRF1,
ZNF787, BLM, ZNHIT3, PRKG1, KLK13, ATP5PD, EIF4ENIF1, ZSCAN5A, ZNF783, ATP2A3, KRIT1, LHX1, CLEC1B

Gene list: CPC006 OV7 6H-akt inhibitor iv-10.0
